Atm Deficiency mouse GSE2118 sample 796
Mus musculus, Enrichr library Gene Perturbations from GEO

Study: GSE2118
Set type: genes differentially expressed after knockdown, knockout, mutation or overexpression of the named gene
Resource: http://www.ncbi.nlm.nih.gov/geo/

Up-regulated or higher (341):
2210419D22Rik Aamp Aass Abcd3 Abhd16a Acss1 Acta1 Actb Actc1 Actn3 Agt Aldh1a1 Aldoa Anapc5 Angel2 Anxa2 Anxa5 Ap2b1 Apoe Arl6ip5 Atp13a2 Atp1a1 Atp2a1 Atp2a3 Atp5f1e
Atp5po Atp6v0c Atp6v0e2 Atp6v1c1 B2m BC004004 Bcat2 Bdkrb1 Bpifa2 Btg2 Ca12 Ca6 Calca Calm1 Casq1 Ccl8 Ccr6 Cd24a Cd81 Cdk2ap1 Cebpd Chia1 Chpf Cmpk1 Cnih1
Col1a1 Col6a2 Copa Cope Cops6 Copz2 Coq10a Cox17 Cox6a2 Cox7c Creb3l1 Creld2 Cstb Ctdsp2 Cyc1 Cyp2f2 Cystm1 Dcn Dctn6 Dhodh Dnajc10 Dnajc19 Dpm3 Dscaml1 Dxo
Dynll1 Dynlt1a Edf1 Eef1a2 Eef1d Eef2 Eif3k Eif4a2 Elf5 Elob Eno3 Ephx1 Ergic1 Ergic3 Etv1 Fdps Fhl1 Fkbp11 Fkbp2 Fkbp8 Fmc1 Fth1 Fxyd2 G6pc3 Gabarapl1
Gapdh Gcdh Ginm1 Gjb2 Glrx3 Glycam1 Gm10221 GM20341 Gnai3 Gnas Gne Golm1 Golph3 Gpd1 Gpr50 Grb7 Grcc10 Gsn Gstp1 Gtf2f2 H19 H1f2 H2-D1 H2-K1 H2-Q7
H2-Q8 H2-T22 H2bc4 Hbb-b1 Hbb-b2 Hint1 Hk1 Hmgb3 Hmgcl Cpd Hoxb8 Hsp90ab1 Hsp90b1 Dap Ifi27 Ighg Ighg2b Igkv6-15 Igkv6-23 Il15ra Inmt Isca1 Jtb Kcnk1 Kdelr1
Krt4 Krt8 Krt86 Krtcap2 Lamp1 Ldha Lman1 Ltf Ly6c1 Lyz2 Mal Mdh2 Micos10 Mprip Mrps14 Mt2 Psap Mup3 Mup4 Mup5 Mydgf Myh1 Myh4 Myl1 Myl12b
Mylpf Myoz1 Ncbp2as2 Ndufa13 Ndufa7 Ndufa8 Ndufb2 Ndufb5 Ndufb6 Ndufb7 Ndufb8 Ndufb9 Ndufc1 Ndufs6 Ndufv1 Ndufv3 Nfib Nomo1 Npdc1 Nupr1 Nutf2 Oaz1-ps Ostc Parp2 Pex11a
Pfkm Pgam2 Pglyrp1 Pgs1 Phlda1 Phpt1 Phyh Pigr Pkm Pla2g1b Plk3 Plp2 Pnliprp1 Polr2m Ppa1 Ppib Ppp1r18 Prdx1 Prol1 Prp2 Psmb3 Psmc2 Psmd6 Ptma Ptms
Pth Pvalb Pygm Rabac1 Rac1 Rack1 Ran Rap1gap Rela Retn Rexo2 Rnaset2a Rnf141 Romo1 Rpl10a Rpl19 Rpl22l1 Rpl23a Rpl27a Rpl27a-ps4 Rpl34 Rpl36 Rpl37 Rpl37a Rpl41
Rpl6 Rpl7a Rpl8 Rplp1 Rps10 Rps16-ps2 Rps2 Rps23 Rps27a Rps3a1 Rps5 Rtn4 S100a6 Sar1a Sar1b Scd2 Scgb1a1 Sdhc Sec13 Sec61a1 Selenof Sem1 Sft2d1 Sgta Six2
Slc25a39 Slc25a4 Slc35b1 Smdt1 Snrp1c-ps2 Snrpb Snx3 Sprr1b Sprr2j-ps Spsb2 Srpra Ssna1 Ssr3 St3gal1 St3gal4 Stard10 Stk40 Sumo3 Surf4 Tcn2 Tff1 Tg Timm13 Timm23 Tle5
Tln1 Tmem165 Tmem176a Tmem176b Tmem230 Tmem234 Tmem250 Tmem97 Tnnc2 Tnnt3 Tomm34 Tomm5 Tomm7 Tpi1 Tpm2 Trabd Tram1 Trim27 Trir Tspan7 Tspo Tuba1b Tuba1c Tuba8 Tubb5
Txn1 Txndc5 Txnrd3 Ubl5 Uqcr10 Uqcr11 Uqcrh Vps29 Wbp1 Wdr83os Wfdc2 Ybx1 Yif1a Yipf1 Znhit2 Zwint

Down-regulated or lower (259):
Srp9, Gm6570, Ighm, Cyp2b10, Kcnn4, 2410002F23Rik, Cd52, Egfbp2, Rars1, Anxa11, Mtch2, Epn1, Gm15772, Man2b1, Lamc2, Mcfd2, Taldo1, Psat1, Septin7, Cidea, H2ac6, St6galnac1, Atp1b3, Jund, Mtv43,
Chd4, Rps6kb2, S100a1, Myh9, Med22, Hcn2, Sf3b3, Rpl5, LOC381765, Mucl2, Gimap4, Mthfd2, Sun2, Pcbp2, Cytip, Pck2, Hcfc1r1, Nhsl3, Igkc, Gm10154, Bop1, Trav9d-3, Arhgdib, Scd1, Hnrnpl,
Cyp2e1, Atf5, Ehmt2, App, Rac2, Crisp3, Ifi27l2a, Tsc22d1, Ywhab, Rpl13, Ctse, Crisp1, Tob1, Shroom3, Eef1a1, Cox6a1, Igh-VJ558, Rbfox2, Gnb2, Stx7, Cd9, Sdhd, Tmod3, Adipoq, Rpl21,
Shisa5, Rtn3, Osbp, Slc61a1, Psma3, Klk1b1, H3f3a, Klk1b22, Mt3, Unc13b, Lpl, Uqcrb, Ccl21a, Laptm4a, Igf1r, Tef, Bri3, Rae1, Plet1, Rnf167, Pcgf2, Rsrp1, Nudt4, Atp5f1a, Etv4,
Slc12a2, Actg1, Ighg1, Prdx3, Cd79b, Gm9222, Dnaaf10, Ighv1-74, Gpx3, Wdr1, Rnasek, Scgb1b27, BC094435, Lsm3, Cpt1a, Anpep, Rpl7, Ivns1abp, Tm9sf2, Ctbp1, Gpr12, Gabarap, Uba5, Slc7a5, Lpp,
Rps17, Ywhag, Dsp, Pabpc1, Itm2b, Ctsk, Fdft1, Hsd17b4, Mknk2, Ighv1-54, Edem2, Slc3a2, Klk1b3, Tmsb10, Ngf, Ahcyl1, Actr3, Cd164, Lrwd1, Cd3e, Mob2, Hsd11b1, Msn, Lck, Capn3,
Rplp0, Smap2, Kng1, Gltp, Dpcd, Arhgap45, Pold2, Ccni, Nr1d1, Uqcrc2, Sgk1, Igkv4-59, Rpl3, Irf9, Ppp2r5c, Klk1b4, Jchain, Gm4736, Pck1, Hint2, Rps24, Klk1b5, Nr1d2, Cnbp, Klk1,
Il27ra, Cirbp, St6galnac2, Fabp4, Rps27rt, Amy1, Rbm18, Vps54, Acaa2, Pnpla2, Klk1b26, Rps18-ps6, Klk1b9, Gm10845, Mfge8, Klk1b11, Igkv4-91, Ms4a1, LOC100046359, Pdk4, Klk1b8, Gm11847, Serp1, Rgcc, Klk1b21,
Rps26, Serpinb6a, Fscn1, Herpud1, Tom1, Hp1bp3, Gstz1, Or13j1, Ndufs1, Trappc10, Iars1, Ddx5, Tpm4, Srsf2, Trib3, Inpp5j, Ltb, Tug1, Prss30, Casp7, Ca3, Rnf181, Prnp, Ppp1cb, Ddit4,
Aco2, Macf1, Klk1b16, Nop10, Cd53, Ppp1r15b, BC026585, Pip, Rps7, Tpt1, Mthfs, Cryl1, Cog6, Eif3c, Amy2a5, Clpp, Hif1a, Hspd1, Cox7a2, Mmp14, Sf3b6, Psmg3, Arhgdia, Pdha1, Rps15a,
Atp5mj, Eif5, Egf, Tbc1d10a, Arf4, Pdcd4, Cst3, Ctsd, Egln2
